Organism: Homo sapiens
Source: Harmonizome dataset NIBR DRUG-seq U2OS MoA Box Gene Expression Profiles
Set type: drug perturbation
Association: gene-drug perturbation associations by differential expression of gene following drug perturbation
Measurement: gene expression by RNA-seq

Increased expression (17):
- PGP (phosphoglycolate phosphatase)
- PSMB5 (proteasome 20S subunit beta 5)
- TNNT1 (troponin T1, slow skeletal type)
- RPS9 (ribosomal protein S9)
- RPL36 (ribosomal protein L36)
- GNAS (GNAS complex locus)
- NDUFS5 (NADH:ubiquinone oxidoreductase subunit S5)
- COPZ1 (coat protein complex I subunit zeta 1)
- CDC20 (cell division cycle 20)
- ZNF90 (zinc finger protein 90)
- DDTL (D-dopachrome tautomerase like)
- LSM7 (LSM7 homolog, U6 small nuclear RNA and mRNA degradation associated)
- FBL (fibrillarin rRNA 2'-O-methyltransferase)
- MYL6 (myosin light chain 6)
- COX7C (cytochrome c oxidase subunit 7C)
- RPL23 (ribosomal protein L23)
- NOC4L (nucleolar complex associated 4 homolog)

Decreased expression (3):
DHX36, HSDL1, ARHGAP35

Gene set: BE-66-GV20_0.1uM
Dose=0.1uM, Pipamperone, 5-HT2 Antagonists;Dopamine D2 Antagonists targeting HTR1E, HTR1F (Novartis, 4830)
Link: https://pubchem.ncbi.nlm.nih.gov/compound/4830
